Cell-essential genes in RERF-GC-1B
Homo sapiens, BioGRID ORCS

Genes with a Scaled Bayesian Factor (BF) greater than 0 were identified as fitness genes (hits) for this cell line in this CRISPR screen. The modified BAGEL analysis computed gene-level BFs by the sgRNAs by averaging them instead of summing them. A 5% FDR threshold was used.

Cells: RERF-GC-1B (Cancer Cell Line)
Setup: Timecourse, 14 Days
Phenotype: cell proliferation
Library: Human CRISPR Library v.1.1 (CRISPRn, knockout, Cas9)
Format: Pool, negative selection
Genes scored: 17995
Analysis: BAGEL
Hit criterion: Score.1 (Bayes Factor) > 0.0
Study: Behan FM (2019), PMID 30971826

Hits (1222):
XAB2, UBL5, UBE2I, UBA52, THOC2, TBC1D3F, SRP54, SPC25, SNRPG, SNRPF, SNRPE, SNRPD3, SNRPD1, SNRPA1, SMU1, SF3B5, SF3B3, SF3B6, SF3A3, SARS1, RTF2, RPS4X, RPS29, RPS28, RPS23,
RPL5, RPL37A, RPL34, RPL18A, RPL15, RGPD6, RBM17, RAN, RAC1, PUF60, PSMA6, PSMA3, PRPF38A, PPIL2, POLR2K, POLR2B, POLR2A, PLK1, PHF5A, PHB2, PHB1, PCNA, NUP93, SNU13, CIAO3,
MFAP1, MCM7, LRR1, HSPA9, H2BC15, HINFP, FAM86B1, EIF1AX, ECD, DNM2, CSE1L, CRKL, COPB2, CKAP5, CDC27, CCNK, ANAPC10, NAA50, HNRNPK, PRELID1, POLR2H, KIF18A, POLD1, PPP1R12A, RPL13,
ORC6, PSMD12, RPS19, WDR33, PSMA1, ERH, RPL11, RPL6, RUVBL2, EIF2B2, CENPE, CTDP1, SPC24, RPS20, CPSF6, IGBP1, CDC7, COPS2, RBM39, RPL19, NPIPA5, BCL2L2-PABPN1, COPS5, LCE1E, H2BC7,
PSMB6, POLR2C, RPL3, IARS1, DHDDS, PRPF38B, RPL31, RPS7, PAFAH1B1, KIF11, CDC16, PRELID3B, SNAP23, NUP133, SRSF7, PKMYT1, CDC5L, MCM2, DTL, COPG1, RPS3, POLR2D, CWC22, RPS8, CDT1,
SMC4, EFTUD2, CRNKL1, WEE1, SF1, USP39, DYNC1I2, TSG101, SNRPB, TICRR, SRSF3, PDCD7, ATP6V0D1, CDC45, GINS1, ARPC4, ABCE1, TRIM37, PSMB4, CCNE1, RPS11, RPS15, RPS12, PSMB5, LSM4,
MED6, EIF3B, POLR2F, AQR, GTF2E2, RPS18, PSMD3, PSMC4, POLE, IGF1R, PSMD2, PSMD6, PSMA2, RBMX, PRPF19, PTK2, NCBP2, RRN3, COPS6, RPL23, EIF4A3, H2AC14, SUPT16H, SUPT5H, ATP6V0C,
LUC7L3, MCM5, INTS11, NUP155, ANKLE2, TUBGCP4, RPL36, ACTR2, RBX1, RPS2, RPL32, GABPA, EIF3A, ELOB, DHX15, USPL1, HNRNPL, EEF1A1, RHEB, PSMC3, EIF4E, PHAX, POLR2G, MAGOH, PSMD11,
RPS14, RRM2, HAUS1, POLR2L, NUF2, PSMB3, RPL17, UFD1, SF3B2, COPB1, LSM7, HCFC1, ELL, YBX1, SRSF2, PRPF31, RPA1, NPAT, CDC23, PAM16, U2AF1, KCMF1, RPL8, CENPW, VPS28,
RPA2, POLR2E, PPWD1, SRRM1, VCP, SUPV3L1, NCAPG, RRM1, NUTF2, COPS8, UBR4, PTPN11, MCL1, CHMP2A, ANAPC4, TOPBP1, NSF, PNN, NCAPD2, ACTL6A, ATP5F1A, DONSON, PCBP1, KPNB1, KIF23,
NCBP1, GRB2, RPL10A, ANAPC1, GBF1, ISCU, SPDL1, ZBTB35, MCM6, YRDC, TXNL4A, SAP30BP, H2BC9, NUS1, LSM2, ITGB1, SRSF1, GTF2B, EIF2B3, PSMB1, SRP19, YJU2, ELOC, KIF4A, RPS5,
DUT, COPA, NUP205, IPO11, CHAF1A, TUT1, NUDT21, MED11, MED14, SON, RBM22, EIF3I, MCM3AP, PRIM1, EIF2S3, CDC6, PSMA7, ACTR10, AKIRIN2, PSMC2, NAPA, CCT3, PSMD14, CDC20, RBBP8,
SEC61G, ALG2, BRF2, H2AC16, POLR3A, U2SURP, MCM4, COPZ1, NXF1, PSMB2, CHAF1B, RPSA, CCNA2, PTPN23, CDK11A, KLF5, H2BC3, NARS1, SLU7, TIMM44, RANGAP1, VARS1, DDX6, CDK1, RBM25,
PPP1CB, BUD31, IK, SKA1, NXT1, TARS1, INTS2, RPAP1, TIMM23, EPRS1, EIF2B4, YPEL5, POLA2, AURKB, NUP160, OGT, SNRPD2, RPA3, CDC123, NEDD1, PSMC6, RPS13, RPL30, RPS15A, SF3A1,
RPS24, YKT6, DYNC1H1, KARS1, SIN3A, RPL18, PSMD1, CHEK1, NPLOC4, RPL38, RPS9, TAF1, CENPC, KAT8, NCKAP1, TONSL, STX5, KANSL2, RNPS1, SMC2, RAD21, TFIP11, PLGLB2, OPA1, CUL3,
CLP1, BANF1, DGCR8, EIF2B5, RNF113A, GTF2A2, RPLP0, KIN, USP5, SF3A2, DHX8, SDE2, GSPT1, GRPEL1, MTBP, POLR1F, ALG11, NKAP, WDR26, MEPCE, TOP2A, AARS1, RPL14, DDB1, INTS9,
POLE2, CCT8, PRPF8, FBXO5, DHX16, RPL4, USP1, ICE1, CCT7, U2AF2, TMA7, RPL27A, ISY1, CARS1, POLR3F, INTS12, HNRNPH1, WDR70, COPS4, SNRNP70, POLR2I, TUBA1C, RPS6, AHCTF1, RGPD2,
CDC73, SAP18, UBAP1, USP37, PLRG1, SEH1L, SNRNP25, CENPK, SETD1A, TIMELESS, RPS16, EIF2S2, EIF3G, QARS1, ARCN1, ALG1L1P, EIF3D, PSMB7, FAM32A, PPP2R1A, MT1E, ORC1, INTS8, HARS1, MED30,
BCAS2, PRPF4, WDHD1, THAP1, EIF2S1, NDC80, HAUS3, DDX39B, RPL35A, CLSPN, RSL24D1, PNMA6A, MED28, PSMA5, H2BC4, SUPT6H, CCT6A, PPP1R10, RPLP1, ARGLU1, PSMD4, GTPBP4, AURKA, TUBGCP6, GINS4,
MED26, PPIAL4G, H3C13, TUBB, NEDD8, TUBGCP2, CDK12, POLD3, SRRT, MRPS14, HNRNPC, HAUS4, LONP1, HAUS8, ETF1, SGO1, SNRNP200, NUP88, RNGTT, PCBP2, RFC4, PRC1, RAE1, HAUS7, INTS4,
NIFK, ESS2, FCGR1BP, ALDOA, RPL27, DDX18, CCT5, SENP6, PRPF6, SFPQ, TUBGCP3, CTR9, PRPF18, SKA3, MED31, UBA1, GPS1, PSMA4, MAK16, ANAPC2, NOP56, SNRNP27, INTS7, RASA4, LSM5,
UBB, HGS, MDN1, SMNDC1, PPP1R2, RTF1, TPR, MCM3, EIF3C, HTATSF1, HAUS6, SS18L2, DDX56, TAF12, WDR48, EIF1, POLA1, RBM18, CTCF, ZNF335, GAK, BRIX1, EXOC3, ANAPC5, ZNF207,
ATP5MG, STRIP1, MED17, CHERP, DDX5, THOC5, ATP6V0B, EIF5B, NSL1, RTKN2, HAUS5, CENPM, ATP5PF, UBE2L3, ATP6V1E1, CENATAC, EMC7, EIF4G1, MMS22L, MED4, RPL13A, BRF1, MED21, ZNF407, TSR2,
CENPT, RAPGEF1, KRTAP9-4, CEP192, PRPF3, UBA6, GINS2, CDK2, CDC37, GEMIN5, PRPF40A, WBP11, LCE1F, PNPT1, SSRP1, TERF1, RPL7, MED22, INCENP, MTREX, ARPC3, XRN1, ATP6AP2, DAD1, CELSR2,
NOTCH2NLA, RBBP5, PPP1R7, UBTF, IPO7, CENPN, INTS1, KRT8, LARS1, NUP54, MRPL10, ABCF1, SRP68, ZRSR2, MRPL39, DROSHA, MED9, MTOR, DCP2, RFC5, SART3, TRRAP, CENPI, ZNG1C, USP8,
PLA2G10, PCF11, H2AC15, SKA2, WDR43, THOC3, ATP5PB, ANAPC11, ESPL1, ACIN1, SAP130, CNOT3, XPO1, NUP214, SKP2, TUBG1, EIF5, RNF168, DHX37, ZNF443, BIRC2, SRPRA, UPF2, UBE2H, IFITM3,
NACA, DAP3, SLC9B1, GPKOW, RPL21, SLC39A7, MCM10, FSAF1, MED7, CFAP298, HAPLN2, MZT1, CLTC, NFYC, GNL3L, KCNJ9, KRTAP5-6, ZNF705G, BCLAF1, RACGAP1, ATP13A1, RRP15, YTHDC1, SLBP, NUP58,
ATP6V1A, TAF6, AGAP6, H2BC6, SMC1A, SCFD1, SACM1L, ZNG1A, RPL7L1, PMPCA, DHFR2, PSMC1, MAP1LC3B, LCE2D, TAF10, SPDYE1, MRPL36, WARS1, PFDN2, SMG5, EIF4A1, ZNF830, CACTIN, SRBD1, ZNF492,
DDX46, LCE2C, SF3B4, ABCB7, ZMAT2, FBXO11, PISD, BANP, EBLN1, H2BC11, UBE2M, MED27, MRPS34, RPL26, KRTAP4-2, PDSS1, MRPS21, CDC26, POLRMT, DCTN4, SYF2, LSM6, TP53RK, YY1, RPL22,
NUBP1, H2AC19, SLC25A46, RNPC3, RBBP6, VMP1, DNAJC8, CIAPIN1, RPS27A, KATNB1, RPL23A, PSMD13, HSPA8, HMGCR, ATP5F1B, RBM33, YJU2B, TNS3, IARS2, HSPE1, FCGR1A, PFDN6, MRPL30, BDP1, URI1,
GPN1, RBMX2, CNOT9, DDX11, SMARCA4, RAB1A, MIS18BP1, GTF2A1, TADA2A, INTS3, HNRNPU, RPS21, EMC3, DUXA, MRPS10, SRP9, SRP72, WDR5, RIPK3, TIMM13, SBDS, DNAJA3, SCARF1, UBR5, MRPL24,
SFSWAP, BCAR1, SEC13, MRPL43, SNAPC4, PCM1, ATP5PO, TARDBP, IFNW1, H2BC8, FMC1-LUC7L2, NAA38, MRPS18A, KIF22, NUP50, PARP11, NUP107, SCYL3, EGR2, TIPIN, MASTL, ALYREF, TBCC, ZMAT5, RANBP2,
SLC7A6OS, UQCRQ, PMPCB, DDX47, KXD1, FKBP1A, POGZ, NCKAP5L, ARHGAP21, EIF3F, KANSL1, XRCC6, NDUFB3, TRIM49D1, XCL1, LIMS3, GARS1, RAD1, DENR, STK3, LMNB1, ERCC3, CSTA, ATP2A2, CTDNEP1,
UBE2S, SCYL1, CDK9, ZNF85, MFN2, CCT2, H2BC12, PPP1R11, OSGEP, PPAN-P2RY11, LAGE3, ALOX5, LDHA, DMAP1, EIF5A, RPF1, TAF13, RPAP2, SDAD1, SBNO1, RPL36A, GGTLC1, ATP5F1C, POLR3B, LSM3,
CKAP2, IPO13, ARIH1, ILK, PPP1CA, TUBA1B, CHCHD1, DCTN2, PFN1, RSL1D1, CLINT1, RBM14, LMNA, SRCAP, ZPR1, USP10, BOD1L1, PWP1, MTERF3, PCDHA8, H2AC17, TUFM, DDX3X, DYNLRB1, NUP62,
ZNF501, BUB1B, ADAR, DNAJC11, NELFA, TNPO3, BIRC6, ASCC3, BMPR1A, NFS1, CDC40, UTP20, 729574, KDM5B, SAE1, UBA2, NAPG, SF3B1, ATP6V1D, EWSR1, GMNN, ADA, ATF2, EXOC7, POTEJ,
BYSL, TMED10, RPL24, ZCCHC9, WNT6, RRP9, AP1G1, EIF4G2, ARF4, BUD23, OXA1L, NDUFA6, SUGT1, DDX23, RBP3, TANGO6, ZDHHC5, LCE3D, NCAPH2, RPL7A, BRD2, PCID2, ZZZ3, NDUFC2-KCTD14, GOLGA8R,
H3C14, RALGAPB, EXOC1, DCTN5, C12orf75, PABPN1, ATP5F1D, BAMBI, ART3, GPX4, MRPS25, TXNRD1, TMEM183A, SPANXA2, BTF3, DGCR6, TEFM, EMX2, ACTG1, NDUFB9, NDUFS1, MED20, CSTF3, ASCL2, ZNF26,
BANK1, DDX21, PGAM4, MRPL23, ATAD5, TOMM22, PMF1-BGLAP, FARSA, MRPS33, PES1, UBC, VPS26A, AKR7A3, CHMP6, SSX3, H2AC7, PPIL1, ZSCAN20, TVP23C-CDRT4, RFPL4A, EEF2, KDM2A, SMG1, NSA2, COX17,
TTC19, H2AC6, PLA2G4B, DEFB129, PSMD8, ACTR3, NUMA1, GPR26, CPXCR1, GINS3, MIXL1, HEXIM1, WDR75, IGLON5, PIK3C3, SNAPIN, DDX17, RPTOR, MAGED4, BIRC5, RND1, PDAP1, CCNYL1, DDOST, VPS4A,
CDCA5, GLRX, PGGHG, BGLAP, MRTO4, MAEA, PSMC5, OTUD5, DARS1, NCAPH, PDRG1, MCRS1, CD8B, DSN1, CCDC82, TRNT1, FKBP8, NMI, ATAD2, POMP, SCAF1, DIAPH3, MTMR6, MRPS22, RPL12,
BRAF, DRD5, CAMSAP2, MTAP, CTNNBL1, UTP15, ZNF431, DDX10, ATP6V0D2, POLR3E, KRTAP5-10, EXTL3, MRPL57, SSB, WBP1, MOCS2, ALDH9A1, PARL, KANSL3, MSTO1, NUDT16L1, MYRF, COXFA4, DNAJC19, POLR1C,
MOB4, MORF4L2, BTBD3, PIK3CA, RCC1, PWP2, MRPL34, RAB1B, AK6, ROMO1, DR1, SCAF11, RMP24, PRMT1, VPS50, TUBG2, STXBP5L, AFG2B, THAP5, TAS2R46, ITGAV, PRG4, RARS1, UFC1, SLC25A41,
NFATC2IP, UHRF2, DDX54, MRPS5, EFL1, POTEI, MARS2, AAMP, SANBR, ELAC2, VCL, COQ2, DNM1L, MTPAP, NDUFC2, FAAP20, ARHGAP24, WDR25, VPS18, MCTS1, INTS5, LIMS1, EEF1B2, ANLN, RBM10,
DDX41, LPCAT3, HMCN1, NDUFB7, CEP70, COQ4, FAM133B, BUD13, CAPS2, MRPL51, LIN9, BACC1, UPF1, VPS37A, ZBTB17, RAP1B, ATP5PD, TFB2M, SNW1, CCNB1, TBCA, KRTAP21-1, EIF1AY, NAA10, CRLF3,
NECTIN4, PTMA, H2AC12, COX7B, RTEL1, RPP38, LGI1, XPOT, DBF4, TCEAL3, DIAPH2, WDR82, PPIL4, SRSF11, ELK1, H2BC13, COX10, TNKS, MYO1G, TRIR, RWDD4, PRAC1, SGO2, PIK3AP1, ZC3H8,
MMP8, GDF1, PEAR1, ARFGEF1, SCAF4, MRPL41, C6, RHOG, RPGRIP1L, VCX2, ARID4B, RAD17, TRIM43, MRPL37, RPL37, DDX55, HOXA9, SPRTN, UBQLN4, HSPA5, RAF1, BTAF1, NDUFA13, GLE1, CSK,
TOMM40, PPAN, DNAJC17, NAIP, MIX23, PGAM1, EXOC2, CPSF2, MRPL17, PUM2, CADM4, WDR46, ANKMY2, CHD6, PRR7, ASTL, UBE2N, RCL1, BRWD1, NFYA, EP400, SHOC2, CCIN, H2BC5, LMO7DN,
CCDC174, NPHP3, MRPL46, COX18, DHX36, CD86, DENND5A, FSTL5, CHRNE, PRP4K, POLR1B, EIF3CL, RILP, SUGP2, ATOSA, HDGFL2, NDUFS8, RUVBL1, RNF123, NDUFS2, PI4KA, FAM25A
